Organism: Homo sapiens
Source: Enrichr library RNAseq Automatic GEO Signatures Human
Set type: genes differentially expressed between conditions of a GEO RNA-seq study

Up-regulated or higher (250):
ABCC5, AC002310.11, AC004813.1, AC007192.4, AC008565.1, AC010547.9, AC023283.1, ACAA1, ACCS, ACOT11, ACTR2, AFG3L1P, AGAP6, AHSA2P, ANKHD1-EIF4EBP3, ANKRD20A17P, ANKRD36BP2, AP000769.1, ARGLU1, ARHGEF10, ARID4B, ASTN2, ATP9B, BANF1, BMS1P1,
BMS1P22, BP-21264C1.1, BTG1, BTG2, BTNL9, C2CD5, C4B, CAPRIN2, CARS1, CATSPERH, CCDC124, CCDC144A, CCDC39, CCDC83, CCNL1, CCNL2, CD46P1, CDK5RAP3, CEMIP2, CFAP107, CFAP119, CICP23, CISH, CLEC18C, CREBZF,
CRYZL1, CSAD, CSNK1D, CT45A6, CTD-2192J16.22, CTD-3214H19.4, CYP3A5, CYP4F25P, DDX11L1, DDX12P, DGCR8, DIPK1A, DMAP1, DYNC1H1, DYNC1LI2, EIF2S2P4, ELK4, EPB41L4A, EPG5, ESPN, ESPNP, ETV3, EZH1, FABP5, FABP5P2,
FAM106A, FAM156A, FRMD4A, FSD2, FTH1P1, GABRE, GFPT1, GGA2, GGT7, GLUD1P3, GOLGA8A, GOLGA8B, GPC5, GPR173, GSTT1, HEMK2, HMBS, HSP90AA1, HSPA5, HSPD1P11, HYPK, IFNAR2, IL18BP, INO80C, KHDC4,
KIAA1328, KLF6, L3MBTL1, LAPTM4A, LENG8, LHX4, LOC102724594, LSM10, LUC7L3, LY6G5B, MANBAL, MARCHF1, MAT2A, MED10, MICOS10, MRPL12, MRPS6, MTND1P23, MTRNR2L11, MTUS1, MYSM1, NABP1, NBPF8, NOB1, NPB,
NSRP1, NSUN5P1, NUDT9, NUTM2E, OGA, OR2B6, OR51Q1, OR7E162P, PARP15, PCBP1, PCDHB14, PDILT, PIK3R3, PILRB, PLA2G5, PMM1, PMS2P3, PNISR, PPP3CB, PPT2-EGFL8, PRKCD, PRP4K, PRSS12, PSMC5, PSMD12,
PTGES3, PTPRVP, QDPR, RAB11FIP1P1, RAB18, RAB24, RASA4B, RBM48, RGPD8, RIPOR3, RNASEK-C17orf49, RP11-178C3.6, RP11-18B3.3, RP11-216L13.21, RP11-22B23.1, RP11-296A18.5, RP11-325O24.5, RP11-326A19.5, RP11-433O3.1, RP11-468E2.1, RP11-484L7.1, RP11-504P24.3, RP11-529K1.3, RP11-613M10.9, RP11-797H7.1,
RP11-812I20.2, RP13-582O9.6, RP3-405J10.5, RP4-777O23.3, RPA1, RPL29P11, RPL32P3, RPS16, RSRP1, SDHAP1, SDHAP2, SDR39U1, SEC22B, SEC63, SEM1, SEPHS2, SHCBP1, SIAE, SIRAL2, SLC16A4, SLC25A37, SLC4A1, SLC71A3P, SNRPA1, SNRPFP1,
SNX1, SPCS2, SPP2, SPTAN1, STAG3, STAG3L5P, STX16, SUGT1P2, SYBU, TACC3, TAF13, TAFA2, TARDBP, TBC1D15, TBC1D8B, TENT5C, TICAM2, TIMELESS, TMEM182, TNFSF4, TNRC6A, TPRG1L, TRAK2, TRIM22, TRIM52,
TTC14, TUFMP1, TWF1, TXN2, U2AF1, UBE2B, UBXN11, UBXN4, UGT1A1, UPF3B, USP4, USP48, WASH5P, WASH6P, WDFY2, WDR27, YJEFN3, ZCCHC3, ZFC3H1, ZNF212, ZNF322P1, ZNF415P1, ZNF852, ZRANB2, ZSCAN18

Down-regulated or lower (250):
APOC1, PLBD2, TMEM97, RP3-461F17.3, CCT5, AXIN1, H2BC18, MAX, FCGR2A, CFD, MPG, CDIPT, GYPC, NDUFS8, H3C12, POP7, VSIR, H2BP2, RNF130, TRIM58, DMAC1, EEF1A1P11, EIF3F, CDK2AP1, KBTBD11-OT1,
CFAP20, ATRAID, ARHGAP18, CCNE1, PORCN, SIRT2, TBKBP1, ZFHX3, MAPKAPK3, PEMT, CTD-2132N18.3, TC2N, MMP15, SLC35F2, TLE5, H2BC13, TCF12, CREB3, AGTRAP, CHCHD4P4, ZNF511, PEX14, THAP7, ZNF768, RP11-598P20.5,
CCDC116, COX6B1, H2AC17, COLGALT2, HSD3B7, TNXB, COPE, H2BC7, NDUFA7, VIM, HNRNPA3P6, H4C4, H2AC11, MRPL9, THRA, DNASE1L1, POLR1H, MED8, BBLN, OST4, KLHL2P1, RP11-166B2.1, TUBB2BP1, PKNOX2, DROSHA,
MYEOV, NHERF1, RP11-34P13.15, FAM156B, H2BC12L, MATK, ABHD14A, TPST2, RPS26, CT45A1, THEM6, ATP5MK, AC004057.1, SLC61A1, RPL10, SERPINB9, SALL2, H3C10, C1QBP, SNRPEP4, NRSN2, IGFBP4, UBE4A, MACROD1, SNTA1,
AC069368.3, YIF1A, ZNF815P, DAZAP2, BRMS1, MUC1, ECE2, SOSTDC1, ROR2, CCDC106, TMED7-TICAM2, PHC2, MKNK2, RP11-274B21.12, H2BC21, ECHS1, OGFOD1, H3C2, MEIS2, TRIB3, ADRM1, CBLL1, RNF41, H2AC4, TMBIM1,
FBRS, H2AC15, FBXL19, RP11-108K14.8, MCRIP1, AC010970.2, AAAS, FMC1-LUC7L2, TBCC, MRPL40, THAP4, RAD23A, MAN2B1, H1-4, CCDC28B, MCAM, RP5-850E9.3, NFKBIA, NRARP, DEDD2, PRADC1, LANCL2, MAZ, CYP51A1, RP11-463D19.2,
AKR7A2, ISY1-RAB43, DNAL4, CKMT1A, PRSS2, SMIM29, LRG1, STMN3, BOLA2B, KLHDC3, POMGNT2, E2F4, H4C11, AC127070.1, RP11-651P23.4, H2AC14, FAM89A, FARSA, XXYLT1, TMEM43, NBEAL1, PAFAH1B3, ZNF395, ICAM4, SSX2B,
PIN1, NAV1, PEDS1-UBE2V1, H2AC7, JMJD8, DNAAF3, PSENEN, PSMD8, WDFY1, MPDU1, COMMD9, RNF166, NR6A1, SLC25A23, ZNF48, MPZL1, RAC3, NECTIN2, DUSP7, NOSIP, GTF3C2, APEH, FDXR, STAT5A, H2AC18,
RNPEP, NXF2B, TMEM223, CTD-2207O23.3, GLB1, TXNDC5, NAA38, H2AC16, AIMP2, CITED1, MAGEA6, ETV4, JSRP1, TSPAN3, NDUFC1, CLPB, RPS15, CYSTM1, PHB2, PMF1, GALM, PPP1CA, STEEP1, DOCK11, PRXL2B,
NAXE, SNCG, PTPMT1, TEX101, CD52, ARHGDIB, SBK1, CTB-63M22.1, TIMM22, PGAM5, ALKBH3, APOE, C6orf52, GPSM3, ERO1A, ATP6V0E2, OR2W3, FTSJ1, NBPF19, H2AC20, ARID3A, SPTLC1P1, MRPS24, GM2A, PFKFB4

Set: Generation Ctrl K562 Drosha GSE160819 1
Study: GSE160819
